# tanespimycin-1167

Organism: Homo sapiens
Source: Harmonizome dataset CMAP Signatures of Differentially Expressed Genes for Small Molecules
Set type: small molecule perturbation
Association: gene-small molecule associations by differential expression of gene following small molecule perturbation
Measurement: gene expression by microarray

Increased expression (99):
- ABHD3 (abhydrolase domain containing 3, phospholipase)
- AHSA1 (activator of HSP90 ATPase activity 1)
- ANKFY1 (ankyrin repeat and FYVE domain containing 1)
- ANXA6 (annexin A6)
- APP (amyloid beta precursor protein)
- AREG (amphiregulin)
- ATP2A3 (ATPase sarcoplasmic/endoplasmic reticulum Ca2+ transporting 3)
- ATP5F1C (ATP synthase F1 subunit gamma)
- BAG3 (BAG cochaperone 3)
- BMAL1 (basic helix-loop-helix ARNT like 1)
- BST2 (bone marrow stromal cell antigen 2)
- CACYBP (calcyclin binding protein)
- CAP2 (cyclase associated actin cytoskeleton regulatory protein 2)
- CASP1 (caspase 1)
- CASP4 (caspase 4)
- CCL20 (C-C motif chemokine ligand 20)
- CFLAR (CASP8 and FADD like apoptosis regulator)
- CHORDC1 (cysteine and histidine rich domain containing 1)
- CHPF2 (chondroitin polymerizing factor 2)
- CREM (cAMP responsive element modulator)
- CRYZ (crystallin zeta)
- CTSO (cathepsin O)
- DNAJA1 (DnaJ heat shock protein family (Hsp40) member A1)
- DNAJA4 (DnaJ heat shock protein family (Hsp40) member A4)
- DNAJB1 (DnaJ heat shock protein family (Hsp40) member B1)
- DNAJB12 (DnaJ heat shock protein family (Hsp40) member B12)
- DNAJB4 (DnaJ heat shock protein family (Hsp40) member B4)
- DUSP4 (dual specificity phosphatase 4)
- ENGASE (endo-beta-N-acetylglucosaminidase)
- EPHX1 (epoxide hydrolase 1)
- FAM13A (family with sequence similarity 13 member A)
- FAS (Fas cell surface death receptor)
- FCAR (Fc alpha receptor)
- FCGR2A (Fc gamma receptor IIa)
- FKBP4 (FKBP prolyl isomerase 4)
- FLRT2 (fibronectin leucine rich transmembrane protein 2)
- GK (glycerol kinase)
- GTF2IRD1 (GTF2I repeat domain containing 1)
- GTF3C3 (general transcription factor IIIC subunit 3)
- HERC4 (HECT and RLD domain containing E3 ubiquitin protein ligase 4)
- HIBCH (3-hydroxyisobutyryl-CoA hydrolase)
- HNRNPD (heterogeneous nuclear ribonucleoprotein D)
- HSP90AA1 (heat shock protein 90 alpha family class A member 1)
- HSP90AB1 (heat shock protein 90 alpha family class B member 1)
- HSPA4L (heat shock protein family A (Hsp70) member 4 like)
- HSPA6 (heat shock protein family A (Hsp70) member 6)
- HSPA8 (heat shock protein family A (Hsp70) member 8)
- HSPB1 (heat shock protein family B (small) member 1)
- HSPH1 (heat shock protein family H (Hsp110) member 1)
- ICOSLG (inducible T cell costimulator ligand)
- IDS (iduronate 2-sulfatase)
- IL10RA (interleukin 10 receptor subunit alpha)
- IL7R (interleukin 7 receptor)
- KYNU (kynureninase)
- MAP2K5 (mitogen-activated protein kinase kinase 5)
- MBOAT7 (membrane bound acylglycerophosphatidylinositol O-acyltransferase MBOAT7)
- MCTP2 (multiple C2 and transmembrane domain containing 2)
- MED20 (mediator complex subunit 20)
- MOB3B (MOB kinase activator 3B)
- MS4A6A (membrane spanning 4-domains A6A)
- MT1F (metallothionein 1F)
- MT1HL1 (metallothionein 1H like 1)
- NCOA1 (nuclear receptor coactivator 1)
- NR4A2 (nuclear receptor subfamily 4 group A member 2)
- NR4A3 (nuclear receptor subfamily 4 group A member 3)
- NRP1 (neuropilin 1)
- P4HA2 (prolyl 4-hydroxylase subunit alpha 2)
- PAPSS2 (3'-phosphoadenosine 5'-phosphosulfate synthase 2)
- PCBD1 (pterin-4 alpha-carbinolamine dehydratase 1)
- PDE4B (phosphodiesterase 4B)
- PDE4D (phosphodiesterase 4D)
- PEX26 (peroxisomal biogenesis factor 26)
- PHTF1 (putative homeodomain transcription factor 1)
- PILRB (paired immunoglobin like type 2 receptor beta)
- PLEKHM1 (pleckstrin homology and RUN domain containing M1)
- PLOD1 (procollagen-lysine,2-oxoglutarate 5-dioxygenase 1)
- PPID (peptidylprolyl isomerase D)
- PRKACB (protein kinase cAMP-activated catalytic subunit beta)
- PRKAG2 (protein kinase AMP-activated non-catalytic subunit gamma 2)
- PTPRA (protein tyrosine phosphatase receptor type A)
- PYGB (glycogen phosphorylase B)
- RBM5 (RNA binding motif protein 5)
- RIN3 (Ras and Rab interactor 3)
- RPS9 (ribosomal protein S9)
- SCAI (suppressor of cancer cell invasion)
- SCGB2A2 (secretoglobin family 2A member 2)
- SELPLG (selectin P ligand)
- SH2D2A (SH2 domain containing 2A)
- SH3BP5 (SH3 domain binding protein 5)
- SIPA1L1 (signal induced proliferation associated 1 like 1)
- SLC5A3 (solute carrier family 5 member 3)
- SMURF1 (SMAD specific E3 ubiquitin protein ligase 1)
- SNAP23 (synaptosome associated protein 23)
- ST13 (ST13 Hsp70 interacting protein)
- STIP1 (stress induced phosphoprotein 1)
- THBS1 (thrombospondin 1)
- TIMP2 (TIMP metallopeptidase inhibitor 2)
- ZBTB38 (zinc finger and BTB domain containing 38)
- ZSCAN26 (zinc finger and SCAN domain containing 26)

Decreased expression (99):
ADRB2 AKTIP AP1G2 ATAD3A BYSL C21orf91 CAPN15 CBR1 CCDC86 CGREF1 CHST12 CNNM3 COA7 CSTF3 CX3CR1 DDX10 DLEU1 DNAJC12 EMC9 ERF FAM86B1 FBXL15 FEM1C FHOD1 FPGS
GPHN HCAR3 HEMK2 HRAS KAT2A KIAA0930 KRI1 LAMP5 LPAR6 LRRK1 MAFB MAK16 MCM3AP-AS1 METTL1 MFSD12 MMACHC MOGS MOSPD3 MREG MRPL4 MRTO4 MYC NIP7 NOC4L NT5DC3
NTHL1 NXT1 PGRMC2 PHKG2 PHLDA2 POLR1G POLR3K POMGNT1 PRDX4 PTDSS2 PTGER2 PTRH2 PUS7 RABEPK REXO4 RHOC RLIG1 RNF41 RRP1 RRP9 RRS1 SETD6 SIL1 SLC25A22 SLC25A32
SLC4A2 SLC5A6 SLC9A1 STRA13 SURF2 TERT TMA16 TPCN1 TRIM52 TWNK UBE2G2 UBIAD1 UTP20 VSIG4 WASF1 WDR3 WDR77 WT1-AS YRDC ZBED8 ZDHHC11 ZNF248 ZNF580 ZNF593
